# BD-51-DB15_0.01uM

Organism: Homo sapiens
Source: Harmonizome dataset NIBR DRUG-seq U2OS MoA Box Gene Expression Profiles
Set type: drug perturbation
Association: gene-drug perturbation associations by differential expression of gene following drug perturbation
Measurement: gene expression by RNA-seq

Dose=0.01uM, 2-Hydroxy-4-(2,2,3,3,3-pentafluoropropoxy)benzoic acid (Novartis, 9795862)

Decreased expression (3):
- NPPB (natriuretic peptide B)
- MRPL54 (mitochondrial ribosomal protein L54)
- SNRPB (small nuclear ribonucleoprotein polypeptides B and B1)

Link: https://pubchem.ncbi.nlm.nih.gov/compound/9795862
